Set: BRD-K35424586_-666_MCF7_6.0_h_10.0_um
Species: Homo sapiens
Database: Harmonizome dataset LINCS L1000 CMAP Signatures of Differentially Expressed Genes for Small Molecules
Set type: small molecule perturbation
Association: gene-small molecule associations by differential expression of gene following small molecule perturbation
Measurement: gene expression by L1000 assay

Increased expression (110):
- GNG11 (G protein subunit gamma 11)
- CDKN1A (cyclin dependent kinase inhibitor 1A)
- FUT8 (fucosyltransferase 8)
- SCGB2A1 (secretoglobin family 2A member 1)
- EFEMP1 (EGF-like fibulin extracellular matrix protein 1)
- PLPP2 (phospholipid phosphatase 2)
- ALDH1A2 (aldehyde dehydrogenase 1 family member A2)
- TGFBR2 (transforming growth factor beta receptor 2)
- DNAJC12 (DnaJ heat shock protein family (Hsp40) member C12)
- DHRS3 (dehydrogenase/reductase 3)
- TSPAN7 (tetraspanin 7)
- CX3CR1 (C-X3-C motif chemokine receptor 1)
- CXCL5 (C-X-C motif chemokine ligand 5)
- PAPSS2 (3'-phosphoadenosine 5'-phosphosulfate synthase 2)
- FCGBP (Fc gamma binding protein)
- DCLK1 (doublecortin like kinase 1)
- ROBO1 (roundabout guidance receptor 1)
- HSPA6 (heat shock protein family A (Hsp70) member 6)
- SLC25A14 (solute carrier family 25 member 14)
- UGCG (UDP-glucose ceramide glucosyltransferase)
- CPA3 (carboxypeptidase A3)
- ATP2A3 (ATPase sarcoplasmic/endoplasmic reticulum Ca2+ transporting 3)
- MLPH (melanophilin)
- MBNL2 (muscleblind like splicing regulator 2)
- IFI30 (IFI30 lysosomal thiol reductase)
- HOXB7 (homeobox B7)
- AKAP12 (A-kinase anchoring protein 12)
- TPSAB1 (tryptase alpha/beta 1)
- FSD1 (fibronectin type III and SPRY domain containing 1)
- OLFM4 (olfactomedin 4)
- SCGB2A2 (secretoglobin family 2A member 2)
- LEF1 (lymphoid enhancer binding factor 1)
- SORBS1 (sorbin and SH3 domain containing 1)
- CCNG2 (cyclin G2)
- RFX5 (regulatory factor X5)
- UCHL1 (ubiquitin C-terminal hydrolase L1)
- IL32 (interleukin 32)
- CLDN3 (claudin 3)
- APOLD1 (apolipoprotein L domain containing 1)
- ALDH1A3 (aldehyde dehydrogenase 1 family member A3)
- CRABP2 (cellular retinoic acid binding protein 2)
- PON2 (paraoxonase 2)
- SLC12A2 (solute carrier family 12 member 2)
- PTGIS (prostaglandin I2 synthase)
- MYH11 (myosin heavy chain 11)
- LOXL2 (lysyl oxidase like 2)
- TPD52L1 (TPD52 like 1)
- HOXB2 (homeobox B2)
- DMAC2L (distal membrane arm assembly component 2 like)
- HSPB8 (heat shock protein family B (small) member 8)
- STMN2 (stathmin 2)
- SLC4A4 (solute carrier family 4 member 4)
- PECAM1 (platelet and endothelial cell adhesion molecule 1)
- S100A10 (S100 calcium binding protein A10)
- RGS5 (regulator of G protein signaling 5)
- FAR2 (fatty acyl-CoA reductase 2)
- SERPINA3 (serpin family A member 3)
- IER3 (immediate early response 3)
- PPP2R5E (protein phosphatase 2 regulatory subunit B'epsilon)
- DDIT4 (DNA damage inducible transcript 4)
- MLLT11 (MLLT11 transcription factor 7 cofactor)
- ADD3 (adducin 3)
- RCAN1 (regulator of calcineurin 1)
- RHOB (ras homolog family member B)
- DCN (decorin)
- VAV3 (vav guanine nucleotide exchange factor 3)
- SLC11A2 (solute carrier family 11 member 2)
- HSD17B6 (hydroxysteroid 17-beta dehydrogenase 6)
- LMO3 (LIM domain only 3)
- TM4SF1 (transmembrane 4 L six family member 1)
- SLC16A4 (solute carrier family 16 member 4)
- TMEM106C (transmembrane protein 106C)
- DACH1 (dachshund family transcription factor 1)
- SCGB1D2 (secretoglobin family 1D member 2)
- ERG (ETS transcription factor ERG)
- STC1 (stanniocalcin 1)
- CFD (complement factor D)
- PDZK1IP1 (PDZK1 interacting protein 1)
- CRIP1 (cysteine rich protein 1)
- CBR3 (carbonyl reductase 3)
- TPSB2 (tryptase beta 2)
- ABCG2 (ATP binding cassette subfamily G member 2 (JR blood group))
- GDF15 (growth differentiation factor 15)
- CXCL6 (C-X-C motif chemokine ligand 6)
- TGFBI (transforming growth factor beta induced)
- TAC1 (tachykinin precursor 1)
- GULP1 (GULP PTB domain containing engulfment adaptor 1)
- DYRK3 (dual specificity tyrosine phosphorylation regulated kinase 3)
- LGALS1 (galectin 1)
- MMD (monocyte to macrophage differentiation associated)
- SCNN1A (sodium channel epithelial 1 subunit alpha)
- CEACAM6 (CEA cell adhesion molecule 6)
- EDNRB (endothelin receptor type B)
- SYT1 (synaptotagmin 1)
- HMOX1 (heme oxygenase 1)
- H1-10 (H1.10 linker histone)
- CD47 (CD47 molecule)
- PAM (peptidylglycine alpha-amidating monooxygenase)
- COL6A3 (collagen type VI alpha 3 chain)
- ELF3 (E74 like ETS transcription factor 3)
- FHL1 (four and a half LIM domains 1)
- TFPI2 (tissue factor pathway inhibitor 2)
- ADGRE5 (adhesion G protein-coupled receptor E5)
- GALNT6 (polypeptide N-acetylgalactosaminyltransferase 6)
- ITGA4 (integrin subunit alpha 4)
- CLDN5 (claudin 5)
- PERP (p53 apoptosis effector related to PMP22)
- 1060P11.3
- KLF2 (KLF transcription factor 2)
- GLRX (glutaredoxin)

Decreased expression (59):
- ABCF3 (ATP binding cassette subfamily F member 3)
- ADO (2-aminoethanethiol dioxygenase)
- ASS1 (argininosuccinate synthase 1)
- BLCAP (BLCAP apoptosis inducing factor)
- C2CD2 (C2 calcium dependent domain containing 2)
- CBLB (Cbl proto-oncogene B)
- CCND2 (cyclin D2)
- CD59 (CD59 molecule (CD59 blood group))
- CEBPD (CCAAT enhancer binding protein delta)
- CLU (clusterin)
- CRIM1 (cysteine rich transmembrane BMP regulator 1)
- CXCL13 (C-X-C motif chemokine ligand 13)
- DDX3Y (DEAD-box helicase 3 Y-linked)
- EIF1AY (eukaryotic translation initiation factor 1A Y-linked)
- EXOSC4 (exosome component 4)
- F3 (coagulation factor III, tissue factor)
- FST (follistatin)
- GFOD1 (Gfo/Idh/MocA-like oxidoreductase domain containing 1)
- GLUL (glutamate-ammonia ligase)
- GRWD1 (glutamate rich WD repeat containing 1)
- GTPBP1 (GTP binding protein 1)
- HBD (hemoglobin subunit delta)
- HBEGF (heparin binding EGF like growth factor)
- IGFBP7 (insulin like growth factor binding protein 7)
- IL1RN (interleukin 1 receptor antagonist)
- INAVA (innate immunity activator)
- IRS2 (insulin receptor substrate 2)
- JADE2 (jade family PHD finger 2)
- JMJD6 (jumonji domain containing 6, arginine demethylase and lysine hydroxylase)
- KDM5D (lysine demethylase 5D)
- KRT17 (keratin 17)
- MAP3K4 (mitogen-activated protein kinase kinase kinase 4)
- MMP9 (matrix metallopeptidase 9)
- MT1E (metallothionein 1E)
- MT1X (metallothionein 1X)
- NUP98 (nucleoporin 98 and 96 precursor)
- PDGFA (platelet derived growth factor subunit A)
- PDXK (pyridoxal kinase)
- PEG3 (paternally expressed 3)
- PODXL (podocalyxin like)
- PPIF (peptidylprolyl isomerase F)
- PRR5 (proline rich 5)
- RPL36 (ribosomal protein L36)
- RPP38 (ribonuclease P/MRP subunit p38)
- RPS4Y1 (ribosomal protein S4 Y-linked 1)
- RRAS2 (RAS related 2)
- RRP12 (ribosomal RNA processing 12 homolog)
- RRP8 (ribosomal RNA processing 8)
- RXRA (retinoid X receptor alpha)
- SERPING1 (serpin family G member 1)
- SLC35D1 (solute carrier family 35 member D1)
- SLC52A2 (solute carrier family 52 member 2)
- SMAD7 (SMAD family member 7)
- SPINK2 (serine peptidase inhibitor Kazal type 2)
- SPRY2 (sprouty RTK signaling antagonist 2)
- TCEAL9 (transcription elongation factor A like 9)
- VSNL1 (visinin like 1)
- ZCCHC2 (zinc finger CCHC-type containing 2)
- ZNF593 (zinc finger protein 593)
